Organism: Homo sapiens
Source: Enrichr library L1000 Kinase and GPCR Perturbations
Set type: genes differentially expressed after knockdown, knockout, mutation or overexpression of the named gene
Resource: https://clue.io/

Up-regulated or higher (300):
LMAN2, ZNF79, ZNF446, GLP1R, AGGF1, PPP4R3B, NFKBIL1, ZKSCAN3, LINC01565, LMO1, ST3GAL2, AMBN, PIK3R3, GPR50, FAAP24, WIZ, MCM3AP, STK38, PEX12, TRMT61A, ADAMTSL2, CNTNAP3B, ZNF696, ERC1, SCN4A,
TERF2IP, PPARD, OGFOD2, BRD3OS, OGFR, EPB41L4A-DT, BOK, PFDN6, OR12D2, RHOBTB2, SUGP2, OSBP2, KCNIP2, INPP5K, IQCE, IL17RA, ZFTRAF1, PRPF31, KIT, ZNF8, ZNF345, VAV2, GABRB1, SHC3, MLL4,
RBP4, CNOT3, ARID3A, PRKCG, SV2A, KEAP1, AMOT, GIPR, MMP20, MKRN7P, IGLV6-57, CYB561, SCNN1G, PPP2R2B, SGSM2, B3GAT1, NPC1, LINC00574, FASTK, SLC25A21, HTR2C, ZNF254, SLC22A17, DLGAP4, CDK10,
RAB11FIP3, GDNF, TMEM209, MAGI2, GLP2R, BRSK2, PIK3R2, ANAPC13, PCDHB8, ACHE, CCN2, ZNF529, PLAC4, RAD17, MPP2, FKBP8, PSD, KCTD17, C22orf46P, SDF2, MSI1, TRPA1, RNF8, WDR25, MAGEL2,
ROM1, SNX27, GRM8, ADORA1, TRPC4, IBA57, TBX1, PCGF3, DBF4B, ZNF415, ABCB11, LPAL2, BBS9, ORAI2, PCSK7, GNL3L, NT5C2, ULK1, KIDINS220, ZNF268, PGPEP1, LMAN2L, DMP1, CPLANE1, SYT5,
LFNG, PLCB2, PCDH1, MKRN3, DRD2, GPR45, TSHZ2, KLHDC10, ZNF821, LRRC14, LOC284244, ARHGAP33, PREX2, OTOF, MC1R, MAP3K12, MADD, MRE11, PDGFB, LUZP2, GPR4, CBLB, CNR1, ATP7A, HDAC5,
RB1, TRMT44, REEP2, ATAT1, PEX14, SLC4A1AP, MAML3, RABEP2, RORB, CLCN1, ZNF362, PLOD3, EXOG, OXCT1, SPI1, NPY6RP, CUL7, NEURL1, NAA40, PFKFB4, KLF17P1, ZKSCAN5, ATAD5, ACTR8, ZNF556,
XIAP, LIAS, R3HCC1L, ANKRD26, WIF1, PCDHA2, PRKAA2, ZNF771, LIG4, ABCD1, TMEM94, NBR2, KDM4C, EPOR, MRPS14, MGAT3, ZNF235, DPF1, TAPT1, SLC19A4P, MYBPH, DNAH2, RAX, CBX4, HPCA,
PSKH1, DLX6, SEC62, GRIK1, DLGAP1, PPP2R5B, DNAJC17, CFAP410, EPHA5, MTMR8, CRIP1, TRO, TAFAZZIN, PHF1, IFNA6, EHMT2, MSH3, FOXC2, SIK2, RABGAP1L, PIK3C3, ZNF667, DNAJC28, CDK5, TUB,
PRELID3A, PCDHB3, EPHA3, TCL6, LRRC41, CCPG1, SLC14A2, FN3K, YJU2B, SCAPER, PPFIA3, EFCAB6, SP3P, FICD, ZC4H2, SUOX, BRS3, CRYGA, NUP160, C3orf36, MARK2, AOC4P, VIM, AKAP5, GALNS,
RANBP3, KIF5C, LARP7, CNGB3, COL4A3, TIMP1, CARS1, NOL7, ZNF668, SYT12, SLC7A10, SCNN1D, SLC25A30, ERBB3, ZNF224, MYF5, BRINP2, EDC4, N4BP3, JAK3, CNGB1, ELP6, METTL16, CACNB1, DDX41,
RASAL2, MEGF8, KAT2A, TRMU, HIP1R, RIC8A, TUBA8, TAOK2, RASGRP2, STAM2, S1PR1, GPATCH1, WDR55, FOXL1, SYDE1, SBF1, GPR137, MAP4K2, HRH3, IVD, TMUB2, TAF6L, NAGLU, CDC27, TSSC4

Down-regulated or lower (300):
ABCB8, ABCF2, ACSBG2, ADAM20, ADAMTS13, ADRB1, AFF1, AFF3, AGR2, AIRE, AKAP4, AKR7A3, ANKRD55, APBA1, APTX, ARF6, ARFGEF2, ARHGAP1, ARHGAP26, ATP6V0A2, AVPR1A, AVPR2, BICD2, BMP10, BTRC,
CABP5, CAMSAP1, CAPN11, CBL, CCDC82, CCDC9, CCIN, CCN1, CD58, CDC14A, CDK13, CDKL5, CEP72, CGRRF1, CHRNB3, CHRNE, CLDN9, CLN6, CMKLR1, COL19A1, COPS3, CPLANE2, CRACDL, CRHR2, CRYBA4,
CRYBG2, CRYGB, CTDSPL, CTNND1, CXCR1, CYLC1, CYLC2, DCAF1, DCAF17, DCAF4, DCTD, DCTN1, DDX4, DGKE, DKFZP434A062, DNAAF8, EIF2D, EIF3M, EIF5A2, EPHA1, EPHX3, ETV2, EVC, FAM153A, FAM204A,
FAM90A1, FBXO24, FETUB, FGF16, FGF22, FGF3, FGF8, FHL2, FN1, FOXD2, FOXJ3, GABRR2, GALK2, GAPDHS, GJA1, GJA5, GNAQ, GNRH1, GPR132, GPR173, GPR39, GPR68, GPR75, GPT, GRIA4,
GSG1, GUCA1B, GUCY2D, GUCY2F, H2AC18, H2AP, H2BC11, H2BC14, H3-4, HCG9, HLA-DOA, HOXC11, HOXC5, HOXD12, HOXD9, HS3ST3B1, HSD3B1, HTR6, HUWE1, IDI2-AS1, IL12RB1, ING2, INSL6, IRGC, ITGA2B,
ITGAE, JPT2, KCNK7, KIF15, KIF24, KIF25-AS1, KLKB1, KMT2D, KPLCE, KRT33A, KRT35, KRT8P12, KRTAP5-8, KRTAP5-9, KSR1, L3MBTL1, LBX1, LCMT1, LCOR, LDHC, LDLR, LIMD1, LINC00339, LOC100129648, LOC100506571,
LOC441601, LPL, LYZL6, MACROH2A1, MAGEB1, MAX, MBNL2, MC3R, METTL25B, MGAT5, MINAR1, MLLT10, MLN, MOS, MRPL48, MSH6, MYEF2, NAALADL1, NCR1, NEUROG3, NF2, NPAP1, NPHP4, NR0B1, NUDT7,
NUP214, NUP43, OBP2A, OCLM, ODF1, OPRL1, OR2S2, OR6A2, OR7A17, OVOL1, OXSR1, PACC1, PAX3, PCNA, PCYT1A, PDE11A, PDHA2, PDX1, PFKFB2, PICALM, PIN1P1, PIWIL2, PLA2G10, POLR2A, POU3F4,
PPIAL4A, PPP1R2C, PRAMEF11, PRDM16, PRM1, PRM2, PRPS1L1, PSPN, RAB11A, RANBP9, RBM26, RBMXL2, RND3, RNF17, ROBO4, RPAIN, RPL10L, RPL17, RPL27, RPL37, RPL5, RPL7, RPS15A, RPS17, RPS3A,
RPS6, RPS7, RRAGA, RUNX2, S100A5, SAMD4A, SCARB1, SCLY, SENP5, SH2D3C, SHH, SIGLEC8, SIGMAR1, SLC25A4, SLC35C1, SLC35F6, SLC39A2, SLCO5A1, SMAD9, SMCP, SMG7-AS1, SMIM14, SMIM2, SMPD2, SMU1,
SMURF1, SOX1, SOX14, SPEN, SSX1, SSX3, STAB2, SYNGR4, SYPL1, TAAR5, TAGLN, TBC1D8, TEC, TEKT2, TES, TEX2, THOC7, TINAGL1, TLE6, TMED10, TMEM70, TNFRSF8, TNFSF12, TPI1, TRAPPC9,
TREX2, TRPM8, TSC22D2, TTC22, TTLL5, TUBB1, UBE2D4, UGDH, ULBP1, ULBP2, ULK4, USP22, VAPB, VPS13A, VPS13D, VWA7, WT1-AS, XCR1, XPNPEP1, XYLB, ZIC4, ZNF324, ZNF609, ZP2, ZZEF1

Gene list: CDK19 knockdown 96h HA1E
